# TMEM33

Organism: Homo sapiens
Source: Harmonizome dataset LINCS L1000 CMAP CRISPR Knockout Consensus Signatures
Set type: gene perturbation
Association: gene-gene associations by differential expression of gene A following perturbation of gene B
Measurement: gene expression by L1000 assay

transmembrane protein 33.  (NCBI Entrez Gene Database, 55161)

Increased expression (249):
MAP7, KRT19, TM4SF1, H1-2, S100A9, KRT7, S100A2, CD58, CXCL9, PERP, EVI2A, MMP12, S100A8, TFRC, ID1, KRT17, TRIM29, S100A7, TIMM22, CTSZ, GPRC5A, TPM4, CEACAM6, SLC1A3, CHI3L1,
SNAI2, IPO13, PI3, PDCD10, ZDHHC6, SERPINB5, CEMIP, VCAM1, CSTA, ID3, CXCL13, MET, BBOX1, EZR, MPC2, CLCA4, REEP5, ITGA6, NMD3, ACOT13, ADAMDEC1, TNFSF10, CHMP5, LOX, CD59,
CAPZA2, ELL2, IKBKE, CA12, GTF2A2, SATB2, KRT16, COMMD3, TMEM14A, FTH1, DCK, AIM2, ADM, ETHE1, MAGEA3, S100P, BIK, EREG, H2BC5, LTF, RGCC, SLC38A1, TSPAN6, MAT2B, PMP22,
LCN2, OGFRL1, HTRA1, SKAP2, SCD, SERPINI1, TMEM14B, CXCL11, BTF3P11, PLAU, H2AC8, TMEM126B, FOLR1, LMBRD1, EPAS1, DSP, SELENOT, MALL, SAT1, PHLDA2, ENC1, MRPL13, SERPINB1, CRIPT, AKR7A2,
TSPO, GALNT1, POSTN, TRIB2, H2BC9, IDO1, SGPP1, CTNND1, B3GNT2, LGALS2, GRAMD2B, AKR1B1, MAFF, ANGPT1, LIMCH1, RCHY1, RGS13, ATP6V1C1, CHN1, YME1L1, CHST2, CLDN4, BASP1, SPRR3, HNMT,
CDH3, HEBP2, LHFPL2, AOC1, GGT1, CXADR, YIPF5, DYNC1I1, SGK1, EMP1, EEF1E1, GTPBP8, GALNT3, PTP4A1, DLG1, COL11A1, SPINT2, LITAF, NDUFB5, PALLD, COMP, TMEM158, HDDC2, BHLHE41, TRAM1,
RPA3, HPRT1, GADD45A, HSD11B2, KRT6B, RND3, IL18, GOLT1B, LYRM4, P3H2, DCTN6, LXN, HPGDS, CLDN7, C1QBP, TMEM50B, KRT20, HSD17B8, PIK3CA, KCNN4, ARMC1, LY96, IFNGR1, RSL24D1, UAP1,
TOX3, RHOBTB3, CKS2, KRT81, DUSP1, DAB2, TSPAN1, CTSD, NNMT, EHF, FABP5, TMPRSS4, ID2, ATG5, PHACTR2, TGIF1, KDELR3, CD177, GLRX3, GRB7, RBM34, UFD1, MAD2L1, NPR3, DYNLT1,
SLC39A9, C21orf91, POLR2K, CORO1C, RNF14, PTPRCAP, DUSP10, REXO2, CXCL10, PTRH2, IGSF6, AUTS2, HACD3, YWHAH, SPINK4, NCK1, ADIRF, VAMP8, PRDX4, SOX9, KPNA4, IL7, PRKAR2B, PEX2, GPX2,
DNAJB9, KRAS, SLC9D1, GLOD4, TDP2, IL2RG, GJA1, DSG3, CTSB, C1QA, RIDA, TXN, GFAP, CHIC2, PLS1, PFDN4, NDUFA6, CITED2, SOD2, CHMP2B, EFHD1, OSBPL3, SEH1L, SPINK2

Decreased expression (249):
MX1, SRPX, ISG15, IFI6, NID1, IGF1, IFI27, IFI44L, GREB1, SORBS1, CHRDL1, DES, MX2, LGALS3BP, EEF1A2, COL4A5, IFIT1, ESR1, HERC5, APOD, ABCA8, SCUBE2, ALDH1A2, BCHE, OGN,
GNAS, MBD1, DPT, FGFR1, HYOU1, FHL1, MMP1, OXTR, TNS1, CD36, OAS3, MKNK2, SYBU, NIBAN1, CD93, USP7, NFATC3, DNAJA3, LY6E, GPM6B, ADH1B, SEZ6L2, MLPH, TGFBR3, GULP1,
REEP1, COL14A1, PTP4A3, HEATR1, CLEC11A, IRF7, ACADVL, IGFBP2, AOC3, CAV1, SYNM, OAS2, FLRT3, SPARC, C7, HERC6, ANKRD11, WFS1, NCAM1, HBB, PLN, SMTN, MT1E, OAS1, HELLS,
MAGED1, ECHDC2, CADPS2, A2M, AQP1, BEX1, CES1, TUBA1A, NR2F2, LTBP2, NPY1R, STON1, FLNA, TIMP1, IRF9, NPIPB3, LRIG1, MTUS1, FAXDC2, ADGRG2, BST2, IFITM1, SIDT2, NOVA1, MFAP4,
TFPI2, ASPN, CYP4B1, IFI44, PDGFRL, SMPX, STK10, AKAP12, ANXA6, SLC24A3, ADAR, MYH11, SEMA4C, MATN2, CFD, TMX4, SNCA, CD302, SCGB2A2, ITIH5, JMJD6, GOLGA8H, MYH10, LRRFIP1, SP110,
IRS2, MPDZ, MSX1, MAOB, FILIP1L, UGT2B4, CALCA, ARG1, WDTC1, LAMC1, ACTG2, NOTCH2NLA, PRUNE2, NLGN4X, GANAB, SULT1A1, DMD, RET, FUS, TMSB15A, GRB14, ARHGAP29, LGALS1, HMG20B, NES,
ATP1A2, AGR2, SH2B3, PIK3C2B, CX3CR1, KLHL41, KANK2, CSAD, FBLN5, PTGIS, PUF60, AMPH, HAL, VCL, SOBP, ECM1, RAI2, PKD1P1, ARID4A, G0S2, LONP2, FYCO1, TNFRSF10B, JCHAIN, C14orf132,
ACTA1, OLFML3, NSG1, DYNC1H1, USP18, YY1AP1, RGS5, TAC1, ANO1, TNNC1, COL4A6, SLC43A3, DDB2, NPTX2, PACSIN2, CHTOP, DPYSL3, SNX1, GTF2H2B, SCNN1A, CD99, ALDH1A3, PTK2, MSLN, ABAT,
AADAC, SOX17, HNRNPA1, ELAPOR1, HLA-B, TTC39A, SPON2, FBLN2, P4HB, LPCAT1, TSPYL5, CDC20, ADCY9, PAK1, ANXA9, FRY, DEGS1, TFAP2C, SORL1, RIGI, EGR3, PALMD, SPG7, FBXW12, GAS7,
ZNF516, CDIPT, ACACB, SYT1, HAUS2, PNMA8A, CST3, PDLIM2, TJP2, TLE4, TFPI, TGFBI, COL21A1, FGL1, KLC1, ACAA1, SERPINA1, NINL, GYS1, TUBB6, RBM26, AQP9, MT1F, ORC6

Link: https://ncbi.nlm.nih.gov/gene/55161
